# SLC25A6

Organism: Homo sapiens
Source: CM4AI KOLF21J CRISPRi Gene Perturbation Atlas, Harmonizome

Up-regulated genes (238):
ABCA4, ABCB1, ABCG5, ABL2, ACTR1A, AFG3L2, AKR7A3, ALDH3B1, AMIGO3, AP3S1, ARHGEF38, ARR3, ATL2, B4GALNT1, BCL7B, BTN1A1, BTNL2, C16orf95, C1QL4, C8orf74, CBLIF, CCDC158, CCNO, CCR6, CD177,
CD53, CERS6, CES4A, CFHR5, CHMP1B, CHRNB4, CHST5, CIROZ, CLDN34, CLDN9, CLEC4C, CLRN1, COL8A2, CPLANE2, CRYBB3, CRYGB, CSTA, CSTL1, CTRC, CXCR2, CYP2D6, CYP2E1, DBX2, DDC, DGKA,
DKK2, DRC5, DRD3, DSPP, DUSP29, EDEM3, ELF4, EOMES, ERAL1, EREG, ERVFRD-1, FAM43B, FES, FGF18, FOLR1, FRG2C, GALNT15, GARIN4, GAS2L2, GJA4, GJB3, GJB5, GLOD5, GLT6D1, GMFG,
GPD1, GPR146, GPR21, GYS2, H2AC12, HLCS, HMGB4, HPDL, HPSE2, HS3ST6, HSPB2, IGFBP7, IL23R, IL40, IL5RA, INO80E, INSRR, INTS4, KATNAL2, KCNE4, KCNJ10, KCNK9, KLC4, KLHL10, KLHL33,
KLHL4, KLRF1, KRT17, LTF, LYL1, MAGEB17, MAPK15, MBOAT4, MC5R, MFAP4, MFNG, MINDY4B, MLNR, MUSK, MYADML2, MYL3, MYLK2, MYOCOS, NAT2, NELL1, NKX2-6, NPFF, NPIPA9, NRN1, NSMAF,
NTRK2, NUBP2, NUBPL, ODAPH, OIT3, OPN1SW, OR10A2, OR1L8, OR56A4, OR5H6, OTOR, OTUD6A, OVCH1, OVOL3, P2RX3, P2RY2, PA2G4, PCBP3, PCDHB10, PCDHGA7, PCDHGB1, PDE6A, PDE6C, PDYN, PDZRN4,
PEX1, PITX2, PKHD1L1, PKP2, PLAAT2, PLAAT4, POLD1, POLR2J2, POU2AF1, POU3F3, PRDM6, PROX2, PRSS33, PSMA3, PTGER4, PTK6, PYGB, R3HDML, RAC2, RAD17, RASAL1, RASL10A, RASSF6, RGMB, RIMBP2,
ROBO4, RPN2, SAMD15, SATB2, SCGB3A1, SELENOW, SELP, SEMA6A, SEPTIN12, SERTM2, SEZ6L, SFXN3, SH2D6, SIAH3, SKIDA1, SLC38A3, SLC45A2, SLC5A9, SLC6A1, SLC9A6, SOWAHB, SPACA5, SPDEF, SPDYE6, SPEF1,
STRIT1, STX11, SUSD2, TAMALIN, TCIM, TCP11X2, TEKTIP1, TERB1, TET3, TEX12, TEX38, TFF3, TFPI, TM4SF20, TMCO5A, TMED8, TMEM184A, TMEM230, TMPRSS11E, TNFRSF9, TNNI2, TPH1, TPPP, TRIM7, TTN,
TUBA3D, UBA52, UCP1, UNC45B, UPB1, VWA7, XCL1, XXYLT1, ZFP92, ZMYND12, ZNF114, ZNF205, ZNF575
